BF-89-QD24_1uM
Homo sapiens, Harmonizome dataset NIBR DRUG-seq U2OS MoA Box Gene Expression Profiles

Dose=1uM (Novartis)

Set type: drug perturbation
Association: gene-drug perturbation associations by differential expression of gene following drug perturbation
Measurement: gene expression by RNA-seq

Increased expression (17):
MYL6, POLR2L, RPS17, RPL36A-HNRNPH2, RPS15, EXOC3L4, IFI27L2, PHPT1, KRT18, RPL18A, TMA7, GPX4, RPL37, UBA52, UQCRQ, RPS28, FAU

Decreased expression (15):
- CACNB3 (calcium voltage-gated channel auxiliary subunit beta 3)
- YEATS2 (YEATS domain containing 2)
- FUBP1 (far upstream element binding protein 1)
- SLC39A1 (solute carrier family 39 member 1)
- MAK16 (MAK16 homolog)
- MEAK7 (MTOR associated protein MEAK7)
- PPM1N (protein phosphatase, Mg2+/Mn2+ dependent 1N (putative))
- HPRT1 (hypoxanthine phosphoribosyltransferase 1)
- PAXX (PAXX non-homologous end joining factor)
- ZMPSTE24 (zinc metallopeptidase STE24)
- ASCC1 (activating signal cointegrator 1 complex subunit 1)
- IKBIP (IKBKB interacting protein)
- AIF1L (allograft inflammatory factor 1 like)
- HPS1 (HPS1 biogenesis of lysosomal organelles complex 3 subunit 1)
- COL4A1 (collagen type IV alpha 1 chain)
